Gene list: CPC019 VCAP 24H-BRD-K37043259-10.0
Species: Homo sapiens
Database: Enrichr library LINCS L1000 Chem Pert
Set type: genes differentially expressed after treatment with a drug or compound
Resource: https://clue.io/

Up-regulated or higher (78):
ABCC6 ABCC8 ABCF2 ACTB ADAMTS8 ADCK2 ADCYAP1 ADD3 ADRA2A AK2 AKR1C3 AKT1 APEH APIP APMAP APOE ARHGAP33 ASIC2 ATP2B1 ATP5MJ AURKA BCKDHB BET1 CACNA1I CALHM2
CAPN10 CAPRIN1 CCDC144A CDKN2D CHRM5 CLEC16A CUL5 CXCL5 DDR2 DECR2 DNAH6 DOCK6 DTNA DUOX2 ELSPBP1 EPS15 ESYT1 ETAA1 ETV2 FOXF1 GFAP GNL3L GPRASP3 HAVCR1 HAX1
HBB IDH3A IPO9 IQGAP1 ITGB1BP2 ITIH3 L1CAM LEPR MELK MEST MGRN1 NPR2 NRXN3 NUBP2 OTUB1 P2RY14 P2RY2 PIGH PLS1 POGLUT2 PPP2R5B PRDM5 PVR RBCK1 SLC30A3
SPAG7 TMEM97 WSB1

Down-regulated or lower (63):
- TLE1 (TLE family member 1, transcriptional corepressor)
- CABIN1 (calcineurin binding protein 1)
- FBN1 (fibrillin 1)
- BRCA2 (BRCA2 DNA repair associated)
- RMDN3 (regulator of microtubule dynamics 3)
- EFCAB14 (EF-hand calcium binding domain 14)
- ZNF783 (zinc finger protein 783)
- FBXO11 (F-box protein 11)
- GABRQ (gamma-aminobutyric acid type A receptor subunit theta)
- TGFBR2 (transforming growth factor beta receptor 2)
- C6orf62 (chromosome 6 open reading frame 62)
- CAPN2 (calpain 2)
- COA3 (cytochrome c oxidase assembly factor 3)
- CPOX (coproporphyrinogen oxidase)
- ACSL3 (acyl-CoA synthetase long chain family member 3)
- CTTN (cortactin)
- FKBP4 (FKBP prolyl isomerase 4)
- COPB2 (coat protein complex I subunit beta 2)
- APOC4 (apolipoprotein C4)
- TPD52L2 (TPD52 like 2)
- ETNK2 (ethanolamine kinase 2)
- HLA-DRA (major histocompatibility complex, class II, DR alpha)
- CYP1A1 (cytochrome P450 family 1 subfamily A member 1)
- EED (embryonic ectoderm development)
- IGHM (immunoglobulin heavy constant mu)
- UBE3B (ubiquitin protein ligase E3B)
- CACNA1G (calcium voltage-gated channel subunit alpha1 G)
- DNAJC9 (DnaJ heat shock protein family (Hsp40) member C9)
- NRIP1 (nuclear receptor interacting protein 1)
- EXOC7 (exocyst complex component 7)
- EFHD1 (EF-hand domain family member D1)
- DLK2 (delta like non-canonical Notch ligand 2)
- SRC (SRC proto-oncogene, non-receptor tyrosine kinase)
- ALDOA (aldolase, fructose-bisphosphate A)
- RAB27A (RAB27A, member RAS oncogene family)
- SMNDC1 (survival motor neuron domain containing 1)
- AFF1 (ALF transcription elongation factor 1)
- MBNL2 (muscleblind like splicing regulator 2)
- HNRNPL (heterogeneous nuclear ribonucleoprotein L)
- CDK2 (cyclin dependent kinase 2)
- SLC25A46 (solute carrier family 25 member 46)
- ICA1 (islet cell autoantigen 1)
- ASH1L (ASH1 like histone lysine methyltransferase)
- GUF1 (GTP binding elongation factor GUF1)
- ADAMTS6 (ADAM metallopeptidase with thrombospondin type 1 motif 6)
- PSMG1 (proteasome assembly chaperone 1)
- ZSCAN12 (zinc finger and SCAN domain containing 12)
- CTNND1 (catenin delta 1)
- SHB (SH2 domain containing adaptor protein B)
- GOLPH3L (golgi phosphoprotein 3 like)
- CNOT4 (CCR4-NOT transcription complex subunit 4)
- GFRA4 (GDNF family receptor alpha 4)
- CROCC (ciliary rootlet coiled-coil, rootletin)
- ASGR2 (asialoglycoprotein receptor 2)
- ZNF862 (zinc finger protein 862)
- FER1L4 (fer-1 like family member 4 (pseudogene))
- HLA-DQB1 (major histocompatibility complex, class II, DQ beta 1)
- H2AC11 (H2A clustered histone 11)
- C19orf53 (chromosome 19 open reading frame 53)
- ASIC1 (acid sensing ion channel subunit 1)
- ARPC3 (actin related protein 2/3 complex subunit 3)
- ASIC3 (acid sensing ion channel subunit 3)
- CDS1 (CDP-diacylglycerol synthase 1)
